BRD-A13122391_16-HYDROXYTRIPTOLIDE_A549_6.0_h_0.08_um
Homo sapiens, Harmonizome dataset LINCS L1000 CMAP Signatures of Differentially Expressed Genes for Small Molecules

Set type: small molecule perturbation
Association: gene-small molecule associations by differential expression of gene following small molecule perturbation
Measurement: gene expression by L1000 assay

Increased expression (107):
- IFI27 (interferon alpha inducible protein 27)
- ISYNA1 (inositol-3-phosphate synthase 1)
- SERPINI1 (serpin family I member 1)
- GSN (gelsolin)
- ADD3 (adducin 3)
- ZFPM2 (zinc finger protein, FOG family member 2)
- TPSB2 (tryptase beta 2)
- MAN1A1 (mannosidase alpha class 1A member 1)
- APOD (apolipoprotein D)
- ABHD3 (abhydrolase domain containing 3, phospholipase)
- FBN1 (fibrillin 1)
- PDLIM3 (PDZ and LIM domain 3)
- LGALS3BP (galectin 3 binding protein)
- ADA2 (adenosine deaminase 2)
- TTC3 (tetratricopeptide repeat domain 3)
- MAOB (monoamine oxidase B)
- TMEM45A (transmembrane protein 45A)
- CFB (complement factor B)
- MAGED2 (MAGE family member D2)
- NCF2 (neutrophil cytosolic factor 2)
- HSD17B8 (hydroxysteroid 17-beta dehydrogenase 8)
- MMP11 (matrix metallopeptidase 11)
- DPYSL3 (dihydropyrimidinase like 3)
- SERPINA5 (serpin family A member 5)
- GLG1 (golgi glycoprotein 1)
- ACADM (acyl-CoA dehydrogenase medium chain)
- CTSK (cathepsin K)
- BSG (basigin (Ok blood group))
- RPRD1A (regulation of nuclear pre-mRNA domain containing 1A)
- IFITM2 (interferon induced transmembrane protein 2)
- ISG15 (ISG15 ubiquitin like modifier)
- ELOVL5 (ELOVL fatty acid elongase 5)
- TPSAB1 (tryptase alpha/beta 1)
- PLCB1 (phospholipase C beta 1)
- FBLN1 (fibulin 1)
- LAMP2 (lysosome associated membrane protein 2)
- DCN (decorin)
- TIMP3 (TIMP metallopeptidase inhibitor 3)
- TMEM47 (transmembrane protein 47)
- SAT1 (spermidine/spermine N1-acetyltransferase 1)
- CLIC5 (CLIC family member 5)
- ACTA2 (actin alpha 2, smooth muscle)
- COL11A1 (collagen type XI alpha 1 chain)
- ABLIM1 (actin binding LIM protein 1)
- MAGEA6 (MAGE family member A6)
- AP3S1 (adaptor related protein complex 3 subunit sigma 1)
- BCAM (basal cell adhesion molecule (Lutheran blood group))
- GSTM3 (glutathione S-transferase mu 3)
- SFRP4 (secreted frizzled related protein 4)
- SCNN1A (sodium channel epithelial 1 subunit alpha)
- FILIP1L (filamin A interacting protein 1 like)
- CD47 (CD47 molecule)
- ASPN (asporin)
- CD93 (CD93 molecule)
- PAM (peptidylglycine alpha-amidating monooxygenase)
- COL6A2 (collagen type VI alpha 2 chain)
- S100A8 (S100 calcium binding protein A8)
- SNAP25 (synaptosome associated protein 25)
- S100A7 (S100 calcium binding protein A7)
- COL6A1 (collagen type VI alpha 1 chain)
- PDGFRL (platelet derived growth factor receptor like)
- FZD6 (frizzled class receptor 6)
- AEBP1 (AE binding protein 1)
- ATP6V1C1 (ATPase H+ transporting V1 subunit C1)
- THY1 (Thy-1 cell surface antigen)
- ADAM9 (ADAM metallopeptidase domain 9)
- S100A9 (S100 calcium binding protein A9)
- CDH11 (cadherin 11)
- PSPH (phosphoserine phosphatase)
- MEIS2 (Meis homeobox 2)
- RBP1 (retinol binding protein 1)
- CFI (complement factor I)
- SNX10 (sorting nexin 10)
- ATP1B3 (ATPase Na+/K+ transporting subunit beta 3)
- NMU (neuromedin U)
- CRABP2 (cellular retinoic acid binding protein 2)
- PXDN (peroxidasin)
- SCD (stearoyl-CoA desaturase)
- LAGE3 (L antigen family member 3)
- SCG2 (secretogranin II)
- ALOX5 (arachidonate 5-lipoxygenase)
- CSRP2 (cysteine and glycine rich protein 2)
- FUT1 (fucosyltransferase 1 (H blood group))
- MARCO (macrophage receptor with collagenous structure)
- SULF1 (sulfatase 1)
- MAGEA3 (MAGE family member A3)
- COL3A1 (collagen type III alpha 1 chain)
- PAPSS1 (3'-phosphoadenosine 5'-phosphosulfate synthase 1)
- C3 (complement C3)
- CLGN (calmegin)
- TNFSF10 (TNF superfamily member 10)
- GPM6A (glycoprotein M6A)
- RARRES2 (retinoic acid receptor responder 2)
- KRT23 (keratin 23)
- PLTP (phospholipid transfer protein)
- RGS10 (regulator of G protein signaling 10)
- DEPP1 (DEPP autophagy regulator 1)
- 1060P11.3
- DSP (desmoplakin)
- BACE2 (beta-secretase 2)
- PTTG1IP (PTTG1 interacting protein)
- FABP7 (fatty acid binding protein 7)
- RER1 (retention in endoplasmic reticulum sorting receptor 1)
- AGA (aspartylglucosaminidase)
- CEACAM1 (CEA cell adhesion molecule 1)
- IFIT1 (interferon induced protein with tetratricopeptide repeats 1)
- CD55 (CD55 molecule (Cromer blood group))

Decreased expression (137):
- ADNP (activity dependent neuroprotector homeobox)
- AKAP8 (A-kinase anchoring protein 8)
- AKR1B1 (aldo-keto reductase family 1 member B)
- AKR1C1 (aldo-keto reductase family 1 member C1)
- ALDH1A1 (aldehyde dehydrogenase 1 family member A1)
- AMD1 (adenosylmethionine decarboxylase 1)
- ATAD2B (ATPase family AAA domain containing 2B)
- AURKA (aurora kinase A)
- AXIN1 (axin 1)
- BASP1 (brain abundant membrane attached signal protein 1)
- BCL7B (BAF chromatin remodeling complex subunit BCL7B)
- BHLHE40 (basic helix-loop-helix family member e40)
- BRPF1 (bromodomain and PHD finger containing 1)
- CASC3 (CASC3 exon junction complex subunit)
- CCL19 (C-C motif chemokine ligand 19)
- CCNF (cyclin F)
- CDC20 (cell division cycle 20)
- CDC25B (cell division cycle 25B)
- CDCA4 (cell division cycle associated 4)
- CEBPA (CCAAT enhancer binding protein alpha)
- CHD1 (chromodomain helicase DNA binding protein 1)
- CLK4 (CDC like kinase 4)
- COA1 (cytochrome c oxidase assembly factor 1)
- CREB1 (cAMP responsive element binding protein 1)
- CXCL12 (C-X-C motif chemokine ligand 12)
- CXCL2 (C-X-C motif chemokine ligand 2)
- CXCL3 (C-X-C motif chemokine ligand 3)
- CXCL8 (C-X-C motif chemokine ligand 8)
- CXCL9 (C-X-C motif chemokine ligand 9)
- DCLRE1C (DNA cross-link repair 1C)
- DDIT4 (DNA damage inducible transcript 4)
- DDX10 (DEAD-box helicase 10)
- DDX28 (DEAD-box helicase 28)
- DDX39A (DExD-box helicase 39A)
- DKK1 (dickkopf Wnt signaling pathway inhibitor 1)
- DNAJB1 (DnaJ heat shock protein family (Hsp40) member B1)
- DOCK10 (dedicator of cytokinesis 10)
- DUSP5 (dual specificity phosphatase 5)
- DYRK1A (dual specificity tyrosine phosphorylation regulated kinase 1A)
- EFS (embryonal Fyn-associated substrate)
- EGFR (epidermal growth factor receptor)
- EIF4A1 (eukaryotic translation initiation factor 4A1)
- EIF5 (eukaryotic translation initiation factor 5)
- EREG (epiregulin)
- FOSL1 (FOS like 1, AP-1 transcription factor subunit)
- FOSL2 (FOS like 2, AP-1 transcription factor subunit)
- GABPB1 (GA binding protein transcription factor subunit beta 1)
- GOLGA4 (golgin A4)
- GRWD1 (glutamate rich WD repeat containing 1)
- H2AX (H2A.X variant histone)
- HMGCR (3-hydroxy-3-methylglutaryl-CoA reductase)
- HMOX1 (heme oxygenase 1)
- HNRNPDL (heterogeneous nuclear ribonucleoprotein D like)
- HNRNPH3 (heterogeneous nuclear ribonucleoprotein H3)
- HNRNPL (heterogeneous nuclear ribonucleoprotein L)
- HSPA8 (heat shock protein family A (Hsp70) member 8)
- HSPH1 (heat shock protein family H (Hsp110) member 1)
- ID1 (inhibitor of DNA binding 1)
- IGFBP4 (insulin like growth factor binding protein 4)
- IL6R (interleukin 6 receptor)
- IMP3 (IMP U3 small nucleolar ribonucleoprotein 3)
- INPP1 (inositol polyphosphate-1-phosphatase)
- ISG20L2 (interferon stimulated exonuclease gene 20 like 2)
- JMJD6 (jumonji domain containing 6, arginine demethylase and lysine hydroxylase)
- KEAP1 (kelch like ECH associated protein 1)
- KLHL9 (kelch like family member 9)
- KYNU (kynureninase)
- LARP4B (La ribonucleoprotein 4B)
- MAFB (MAF bZIP transcription factor B)
- MAP3K14 (mitogen-activated protein kinase kinase kinase 14)
- MAPK6 (mitogen-activated protein kinase 6)
- MAT2A (methionine adenosyltransferase 2A)
- MCL1 (MCL1 apoptosis regulator, BCL2 family member)
- MGLL (monoglyceride lipase)
- MRPS2 (mitochondrial ribosomal protein S2)
- MSL2 (MSL complex subunit 2)
- MYC (MYC proto-oncogene, bHLH transcription factor)
- N4BP2L2 (NEDD4 binding protein 2 like 2)
- NACA (nascent polypeptide associated complex subunit alpha)
- NCOA3 (nuclear receptor coactivator 3)
- NET1 (neuroepithelial cell transforming 1)
- NFKBIA (NFKB inhibitor alpha)
- NKX3-1 (NK3 homeobox 1)
- NOL11 (nucleolar protein 11)
- NOP16 (NOP16 nucleolar protein)
- NOP2 (NOP2 nucleolar protein)
- NOTCH2NLA (notch 2 N-terminal like A)
- NRG1 (neuregulin 1)
- NRIP1 (nuclear receptor interacting protein 1)
- NUP62 (nucleoporin 62)
- NUP98 (nucleoporin 98 and 96 precursor)
- ODC1 (ornithine decarboxylase 1)
- PCGF1 (polycomb group ring finger 1)
- PDGFA (platelet derived growth factor subunit A)
- PNN (pinin, desmosome associated protein)
- POLG2 (DNA polymerase gamma 2, accessory subunit)
- PPRC1 (PPARG related coactivator 1)
- PROM1 (prominin 1)
- RANBP2 (RAN binding protein 2)
- RGS2 (regulator of G protein signaling 2)
- RIOX1 (ribosomal oxygenase 1)
- RPL10 (ribosomal protein L10)
- RPL37A (ribosomal protein L37a)
- RPP38 (ribonuclease P/MRP subunit p38)
- SCAF8 (SR-related CTD associated factor 8)
- SERTAD2 (SERTA domain containing 2)
- SIK1 (salt inducible kinase 1)
- SLC11A2 (solute carrier family 11 member 2)
- SLC20A1 (solute carrier family 20 member 1)
- SMNDC1 (survival motor neuron domain containing 1)
- SNX11 (sorting nexin 11)
- SOX4 (SRY-box transcription factor 4)
- SPATA2 (spermatogenesis associated 2)
- SRSF2 (serine and arginine rich splicing factor 2)
- SRSF7 (serine and arginine rich splicing factor 7)
- ST3GAL5 (ST3 beta-galactoside alpha-2,3-sialyltransferase 5)
- STX1A (syntaxin 1A)
- SYNE1 (spectrin repeat containing nuclear envelope protein 1)
- TBL1X (transducin beta like 1 X-linked)
- TFF1 (trefoil factor 1)
- TFPI (tissue factor pathway inhibitor)
- TGFBI (transforming growth factor beta induced)
- TLE4 (TLE family member 4, transcriptional corepressor)
- TNC (tenascin C)
- TNPO1 (transportin 1)
- TOB2 (transducer of ERBB2, 2)
- TRAF4 (TNF receptor associated factor 4)
- TRAM2 (translocation associated membrane protein 2)
- TSC22D2 (TSC22 domain family member 2)
- TSEN2 (tRNA splicing endonuclease subunit 2)
- TSKU (tsukushi, small leucine rich proteoglycan)
- TXLNA (taxilin alpha)
- VCAN (versican)
- VCPKMT (valosin containing protein lysine methyltransferase)
- WDR43 (WD repeat domain 43)
- WIPF2 (WAS/WASL interacting protein family member 2)
- ZBTB1 (zinc finger and BTB domain containing 1)
